Organism: Homo sapiens
Source: Enrichr library LINCS L1000 Chem Pert
Set type: genes differentially expressed after treatment with a drug or compound
Resource: https://clue.io/

Up-regulated or higher (61):
ALDOC, ATF3, BTG2, CCL2, CCL20, CD44, CDKN1A, CDR2L, COL4A5, DDB2, DUSP14, DUSP6, EPAS1, EPS8L2, FAS, FDFT1, FDXR, FOSB, FOSL2, GADD45A, GSDME, GSN, H1-2, H2AC6, H2BC12,
H2BC12L, H2BC5, HMOX1, IER5, INPP1, KRT18, MAFF, MCL1, MDM2, MIR22HG, MSMO1, MT1X, MT2A, NACC2, NCF2, NFKBIA, PMAIP1, RALGDS, RFX5, RPS27L, SC5D, SCGB1D2, SCPEP1, SDC4, SERPINE1,
SLC2A3, SMAD3, TIMP1, TNFRSF10B, TNFRSF12A, TRIM22, TUFT1, VEGFA, ZC3H12A, ZMAT3, ZNF91

Down-regulated or lower (119):
PARP2 NCAPG2 BIRC5 FANCI SUV39H1 PXMP2 LAMP5 CXCL14 DLGAP5 TACC3 CDC25A PSAT1 DHFR CDCA3 HMGB3 TOP2A HELLS FXYD2 SHCBP1 KIF4A GTSE1 CENPA TMPO TCN1 GINS1
MAD2L1 CFH ESPL1 LUM NDC80 CENPU PRC1 IMPA2 MCM5 NPY UNG POLE RFC3 RAD51AP1 ALDH3A1 NEIL3 COL1A2 OIP5 YKT6 CCNA2 E2F8 DCN PBK HADH CENPN
CDCA4 DSCC1 MYBL2 DUT KIF11 ASF1B ZDHHC6 CDKN3 NCAPH CENPF ORC6 MELK AGR2 ASPM SMC4 RFC4 TPX2 BRCA1 EXO1 MCM10 KIF20A GUCY1A1 NUSAP1 HMGB2 SPC25
STMN1 ADD3 TTK BLM MKI67 UBE2C KIF15 PRIM1 KIF18B DTL FBXO5 NSD2 FOXM1 JCHAIN VRK1 TROAP ATAD2 PHGDH MPHOSPH9 CEP55 KIF14 HMMR CDC6 FEN1 NCAPG
IGFBP5 STEAP1 MCM3 RFC5 CDK1 SIVA1 RAD51 HJURP POLD2 AURKB CCNF ZWINT POLE2 MGP MCM2 GINS2 RFC2 MTHFD1 RRM2

Set: LJP008 A549 24H-MK-1775-10
